Gene set: LJP006 HME1 24H-sorafenib-10
Species: Homo sapiens
Database: Enrichr library LINCS L1000 Chem Pert
Set type: genes differentially expressed after treatment with a drug or compound
Resource: https://clue.io/

Up-regulated or higher (111):
IFRD1, SCGB2A1, PMAIP1, DNAJB2, PDGFRL, TNFSF4, ATF3, CD86, TYROBP, BTN3A3, ALDH2, HERPUD1, HMOX1, PAPSS2, DOK5, SOD2, GCH1, ISG20, GABARAPL1, RALA, HLA-DQA1, CTH, CCL20, SEL1L3, SQSTM1,
CYB561, NFKBIA, CXCL3, CELF2, NUPR1, N4BP2L1, CLIC2, CXCL2, SLC1A4, GPRC5B, THEMIS2, RRAGD, GAB2, PLEKHA5, SNHG32, CLDN3, GDF15, WARS1, SLC7A11, IQCK, PSAT1, RARRES1, AOC1, SERINC5, VNN1,
DNAJB9, IL32, CHI3L2, RIOK3, TMEM45A, GADD45A, DDIT3, GOLPH3L, TNFAIP2, PCP4, CYBB, SFRP4, SULT1A2, EPHX1, ACKR3, MXI1, BTG1, IRF1, KLHL24, CXCL8, HSPA6, FTH1, ICAM1, LEFTY1, SULT1A1,
LRRC8D, CTSS, BPIFA1, NFIL3, BIRC3, CLEC7A, SLC35A3, GATAD1, HLA-DQB1, WT1, AIF1, GLRX, CALB1, CD55, NIBAN1, BHLHE41, SAT1, RSAD2, EIF2AK3, PTPRD, MATN2, UCP2, CRABP1, IFIH1, PLPP3,
ABHD4, RELB, GULP1, RIPK2, TNFAIP3, GFPT1, TNFSF13, PHGDH, STK38L, TOX, SLC7A8

Down-regulated or lower (95):
PCNA FN1 HOXC6 JADE2 FASN COL1A1 RPA3 PXDN RIN2 TM4SF1 THBS1 TACSTD2 VCAN ENPP2 TMPO CD59 PLK1 CAV2 CDC25A ITGA6 QDPR FLNA PDGFA FABP4 FGFR3
FIS1 ITGB5 TMEM14A COL4A1 PPP3CA S100A10 H4C3 GINS2 TUBB4B FABP5 HNRNPAB MYCBP POLR2L ACACA TGFBI AREG MAT2A SRM PKM PCLAF CAV1 SKP1 PAICS SUV39H1 EFEMP1
CCNA2 KIF20A CDC42 CCNF EREG MALL ADRB2 FZD7 TIMM8B SERPINE2 ENDOD1 POLE2 COPS7A BIRC5 TGFBR2 COL6A3 TUBA4A LBR IDI1 TOP2A STOM IGFBP4 CCND1 COL4A2 PPP1R3C
S100A8 SCD TIMP3 KRT5 EMP1 NME1 TIPARP POSTN FKBP5 KRT19 PRSS23 STMN1 RRM2 TRAM2 LAMC1 FLRT3 TUBB DKK1 KPNA2 COL1A2
